Darinaparsin_NCI-H2347
Homo sapiens, Harmonizome dataset Tahoe Therapeutics Tahoe 100M Perturbation Atlas

Darinaparsin perturbation in NCI-H2347 cell line (Tahoe Therapeutics)

Set type: drug perturbation
Association: gene-drug perturbation associations by differential expression of gene following drug perturbation
Measurement: gene expression by RNA-seq

Increased expression (100):
- PTMA (prothymosin alpha)
- LMO7 (LIM domain 7)
- HSPA5 (heat shock protein family A (Hsp70) member 5)
- TPT1 (tumor protein, translationally-controlled 1)
- TMSB4X (thymosin beta 4 X-linked)
- PARP14 (poly(ADP-ribose) polymerase family member 14)
- TM4SF1 (transmembrane 4 L six family member 1)
- MYH9 (myosin heavy chain 9)
- SOX4 (SRY-box transcription factor 4)
- EXT1 (exostosin glycosyltransferase 1)
- SAMD4A (sterile alpha motif domain containing 4A)
- LAMC2 (laminin subunit gamma 2)
- DSPP (dentin sialophosphoprotein)
- YWHAZ (tyrosine 3-monooxygenase/tryptophan 5-monooxygenase activation protein zeta)
- ATP1B1 (ATPase Na+/K+ transporting subunit beta 1)
- NPM1 (nucleophosmin 1)
- FBXO32 (F-box protein 32)
- HMGB2 (high mobility group box 2)
- LPP (LIM domain containing preferred translocation partner in lipoma)
- LIMCH1 (LIM and calponin homology domains 1)
- CALM2 (calmodulin 2)
- STAT1 (signal transducer and activator of transcription 1)
- SQSTM1 (sequestosome 1)
- ENO1 (enolase 1)
- RNF213 (ring finger protein 213)
- ISG15 (ISG15 ubiquitin like modifier)
- AHNAK (AHNAK nucleoprotein)
- TMSB10 (thymosin beta 10)
- HSP90AB1 (heat shock protein 90 alpha family class B member 1)
- IFI27 (interferon alpha inducible protein 27)
- ALCAM (activated leukocyte cell adhesion molecule)
- IFI16 (interferon gamma inducible protein 16)
- EFNA5 (ephrin A5)
- PGBD5 (piggyBac transposable element derived 5)
- ZSWIM6 (zinc finger SWIM-type containing 6)
- ITGA2 (integrin subunit alpha 2)
- RRBP1 (ribosome binding protein 1)
- BZW1 (basic leucine zipper and W2 domains 1)
- LAMB3 (laminin subunit beta 3)
- IFI6 (interferon alpha inducible protein 6)
- WSB1 (WD repeat and SOCS box containing 1)
- HNRNPU (heterogeneous nuclear ribonucleoprotein U)
- CCND1 (cyclin D1)
- COXFA4L3 (cytochrome c oxidase associated subunit FA4L3)
- ASPH (aspartate beta-hydroxylase)
- KRT18 (keratin 18)
- LMNA (lamin A/C)
- MAP3K13 (mitogen-activated protein kinase kinase kinase 13)
- KRT7 (keratin 7)
- S100A6 (S100 calcium binding protein A6)
- TTC3 (tetratricopeptide repeat domain 3)
- RAI14 (retinoic acid induced 14)
- PLEC (plectin)
- AHNAK2 (AHNAK nucleoprotein 2)
- SLC38A1 (solute carrier family 38 member 1)
- RAB11FIP1 (RAB11 family interacting protein 1)
- RAD21 (RAD21 cohesin complex component)
- STEAP4 (STEAP4 metalloreductase)
- TPI1 (triosephosphate isomerase 1)
- HERC5 (HECT and RLD domain containing E3 ubiquitin protein ligase 5)
- ACTG1 (actin gamma 1)
- IFIT2 (interferon induced protein with tetratricopeptide repeats 2)
- GOLGB1 (golgin B1)
- CANX (calnexin)
- MX2 (MX dynamin like GTPase 2)
- ARL6IP1 (ARL6 interacting reticulophagy regulator 1)
- CAVIN1 (caveolae associated protein 1)
- RPS3 (ribosomal protein S3)
- EPCAM (epithelial cell adhesion molecule)
- BAZ1A (bromodomain adjacent to zinc finger domain 1A)
- RPS8 (ribosomal protein S8)
- SVIL (supervillin)
- CALM1 (calmodulin 1)
- HNRNPH1 (heterogeneous nuclear ribonucleoprotein H1)
- HNRNPA2B1 (heterogeneous nuclear ribonucleoprotein A2/B1)
- VCL (vinculin)
- PPP1R15A (protein phosphatase 1 regulatory subunit 15A)
- MYOF (myoferlin)
- ARF1 (ARF GTPase 1)
- MX1 (MX dynamin like GTPase 1)
- HDLBP (high density lipoprotein binding protein)
- IFIT3 (interferon induced protein with tetratricopeptide repeats 3)
- CD63 (CD63 molecule)
- CD55 (CD55 molecule (Cromer blood group))
- MYO6 (myosin VI)
- ZBTB20 (zinc finger and BTB domain containing 20)
- MYL6 (myosin light chain 6)
- EIF2AK2 (eukaryotic translation initiation factor 2 alpha kinase 2)
- CTSB (cathepsin B)
- SLC6A14 (solute carrier family 6 member 14)
- RIGI (RNA sensor RIG-I)
- RPS24 (ribosomal protein S24)
- ETV6 (ETS variant transcription factor 6)
- SIPA1L1 (signal induced proliferation associated 1 like 1)
- H1-0 (H1.0 linker histone)
- RPL26 (ribosomal protein L26)
- MACF1 (microtubule actin crosslinking factor 1)
- ARHGAP20 (Rho GTPase activating protein 20)
- SP100 (SP100 nuclear body protein)
- SH3KBP1 (SH3 domain containing kinase binding protein 1)

Decreased expression (100):
- NDRG1 (N-myc downstream regulated 1)
- POTEF (POTE ankyrin domain family member F)
- GAPDH (glyceraldehyde-3-phosphate dehydrogenase)
- FN1 (fibronectin 1)
- HMGA1 (high mobility group AT-hook 1)
- PABPC1 (poly(A) binding protein cytoplasmic 1)
- IGFBP3 (insulin like growth factor binding protein 3)
- TSC22D2 (TSC22 domain family member 2)
- CCNL1 (cyclin L1)
- FAM3C (FAM3 metabolism regulating signaling molecule C)
- ELL2 (elongation factor for RNA polymerase II 2)
- GBE1 (1,4-alpha-glucan branching enzyme 1)
- MT2A (metallothionein 2A)
- PCBP2 (poly(rC) binding protein 2)
- RNF145 (ring finger protein 145)
- UBA6 (ubiquitin like modifier activating enzyme 6)
- GOLGA4 (golgin A4)
- SREK1 (splicing regulatory glutamic acid and lysine rich protein 1)
- CDCP1 (CUB domain containing protein 1)
- FTH1 (ferritin heavy chain 1)
- ADAM9 (ADAM metallopeptidase domain 9)
- FNDC3B (fibronectin type III domain containing 3B)
- TFG (trafficking from ER to golgi regulator)
- FOSL1 (FOS like 1, AP-1 transcription factor subunit)
- RBPJ (recombination signal binding protein for immunoglobulin kappa J region)
- RTN4 (reticulon 4)
- RICTOR (RPTOR independent companion of MTOR complex 2)
- ERO1A (endoplasmic reticulum oxidoreductase 1 alpha)
- UPP1 (uridine phosphorylase 1)
- KMT2E (lysine methyltransferase 2E (inactive))
- ZNF292 (zinc finger protein 292)
- P4HB (prolyl 4-hydroxylase subunit beta)
- DTNA (dystrobrevin alpha)
- MAP4K5 (mitogen-activated protein kinase kinase kinase kinase 5)
- SLMAP (sarcolemma associated protein)
- ATP11B (ATPase phospholipid transporting 11B (putative))
- RPS23 (ribosomal protein S23)
- FHIP1A (FHF complex subunit HOOK interacting protein 1A)
- PTK2 (protein tyrosine kinase 2)
- MAL2 (mal, T cell differentiation protein 2)
- UGCG (UDP-glucose ceramide glucosyltransferase)
- TXNRD1 (thioredoxin reductase 1)
- EPS8 (EGFR pathway substrate 8, signaling adaptor)
- MBOAT2 (membrane bound glycerophospholipid O-acyltransferase 2)
- CLDN4 (claudin 4)
- PTPN12 (protein tyrosine phosphatase non-receptor type 12)
- KDM6A (lysine demethylase 6A)
- ANXA5 (annexin A5)
- STRN3 (striatin 3)
- ITGB1 (integrin subunit beta 1)
- PIAS1 (protein inhibitor of activated STAT 1)
- RASA2 (RAS p21 protein activator 2)
- WDFY3 (WD repeat and FYVE domain containing 3)
- USP3 (ubiquitin specific peptidase 3)
- FXR1 (FMR1 autosomal homolog 1)
- WAC (WW domain containing adaptor with coiled-coil)
- RNF19A (ring finger protein 19A, RBR E3 ubiquitin protein ligase)
- NUP58 (nucleoporin 58)
- CPNE8 (copine 8)
- TAPBP (TAP binding protein)
- TBL1XR1 (TBL1X/Y related 1)
- NRIP1 (nuclear receptor interacting protein 1)
- PAPOLA (poly(A) polymerase alpha)
- GPRC5A (G protein-coupled receptor class C group 5 member A)
- ATP5F1B (ATP synthase F1 subunit beta)
- LOC112694756 (uncharaterized LOC112694756)
- DHX9 (DExH-box helicase 9)
- TMBIM6 (transmembrane BAX inhibitor motif containing 6)
- MEF2A (myocyte enhancer factor 2A)
- PRRC2C (proline rich coiled-coil 2C)
- ANKRD28 (ankyrin repeat domain 28)
- UBE2E2 (ubiquitin conjugating enzyme E2 E2)
- PPARD (peroxisome proliferator activated receptor delta)
- RYBP (RING1 and YY1 binding protein)
- CAPN2 (calpain 2)
- PUM2 (pumilio RNA binding family member 2)
- RBM39 (RNA binding motif protein 39)
- EGR1 (early growth response 1)
- ZNF654 (zinc finger protein 654)
- SLC2A1 (solute carrier family 2 member 1)
- VEGFA (vascular endothelial growth factor A)
- DHX15 (DEAH-box helicase 15)
- SMC4 (structural maintenance of chromosomes 4)
- GSK3B (glycogen synthase kinase 3 beta)
- EEF2 (eukaryotic translation elongation factor 2)
- GPCPD1 (glycerophosphocholine phosphodiesterase 1)
- NEK7 (NIMA related kinase 7)
- UBE2D3 (ubiquitin conjugating enzyme E2 D3)
- AZIN1 (antizyme inhibitor 1)
- NCKAP1 (NCK associated protein 1)
- IL6ST (interleukin 6 cytokine family signal transducer)
- CDC73 (cell division cycle 73)
- FTL (ferritin light chain)
- PHLDA1 (pleckstrin homology like domain family A member 1)
- KTN1 (kinectin 1)
- MIS18BP1 (MIS18 binding protein 1)
- ACTR3 (actin related protein 3)
- ERBIN (erbb2 interacting protein)
- MBNL1 (muscleblind like splicing regulator 1)
- RPS6 (ribosomal protein S6)
